Organism: Homo sapiens
Source: CM4AI KOLF21J CRISPRi Gene Perturbation Atlas, Harmonizome

Up-regulated genes (222):
BSND, ARMCX6, GPR75, SLC2A5, ZNF587B, APOA1, SULT4A1, IFNAR1, SERPINC1, NUTM2F, TMEM102, MZB1, FGF7, CSRP2, C17orf113, EMILIN1, NOL10, CSNK1G1, OR10A2, C10orf120, CLCA4, HSD17B8, PNMA5, DBT, KLHL35,
POU4F1, ASIC2, RFPL3, PAX5, ENTPD3, RFPL2, MLN, BET1, MRTFB, OR3A2, ALS2CL, TPTE, P2RX2, SAMD7, NPIPB15, CHRND, TMEM222, CCDC78, DMRTC1B, PTGDR, CLDN2, ZPBP, MXI1, CRTAM, C6orf52,
EBPL, TGM1, CNGA4, MMP20, DLK1, CALY, FLI1, PTGS1, TRIM69, FCRLB, NLRC3, SV2C, IL4, INPP5D, ACP7, FAM50B, TACR2, FBXO43, FSHR, CD200R1L, TMEM238L, CHST11, GOLGA7B, LRRD1, EPX,
POSTN, HSPB6, ASIC4, ARL17A, OPHN1, DPYSL4, TTC24, RAB13, ATP13A5, C11orf42, TCEAL3, SMIM35, KANSL1, P2RY13, SPMIP10, TSKS, HDAC10, GSTM2, PPEF2, RPS27L, ZNF25, ST6GALNAC1, SLC25A47, MUCL3, CIDEC,
UBN2, GPR35, CGB7, LY9, GJC2, IL9R, BTC, CCND3, MSRB2, CACNG8, ZNF492, ELOVL4, SLC22A7, MCC, CCDC27, A1CF, SLC36A2, MARCHF8, SENP5, LRRC38, IHO1, RIMKLB, FOSB, MAMDC4, NDRG1,
POLR3F, POGK, LRRC73, EPPIN, AGO3, PAGE2B, SPAM1, H3-7, TNFAIP3, SPAG6, BTNL9, USP44, KRT80, GJB3, DNAAF6, RDH16, ZNF705G, F11, HEATR5B, HTR3B, WDR97, CA5A, SCN3A, CDR2, EFCAB12,
ZNF596, TEX101, CYS1, TEX29, OR5A2, CSF1R, SH2D6, BEND4, HAPLN2, INSYN1, TMEM150C, FADS6, USH1C, COX4I2, CPA3, C6orf58, BIN2, KLHL6, SLC22A14, DPYD, EVI2B, CXCR6, KIF9, SPRR2A, ITPRIPL2,
ERO1A, CD177, APOL5, CDH10, IFIT2, POU2F1, MYOZ2, MEGF8, PRDM7, RSAD2, CLEC2B, NHLRC3, RAB3IL1, CST11, SDS, TMPRSS11E, SLC1A7, ZFP92, SLC22A8, SLC25A17, CAPN11, B4GALNT2, VSTM1, NACA2, SPDYE2B,
CCNO, SEC24C, CATSPERZ, USP40, LIPH, ZNF703, SLFN14, TLR7, RAB5C, DUSP9, STXBP4, SLC39A5, CSRP1, AGT, ELL3, GRIA2, ZNF385C, FLACC1, AUTS2, TEX35, GMFG, TMEM82

Silenced gene: NRTN
